# Parbendazole

Organism: Homo sapiens
Source: Enrichr library LINCS L1000 Chem Pert Consensus Sigs
Set type: genes differentially expressed after treatment with a drug or compound
Resource: https://maayanlab.cloud/sigcom-lincs/#/Download

Up-regulated or higher (243):
ACTC1, ACTG2, ACTN1, ACTN4, ADCY9, AKT1, ALCAM, ANKRD27, ANPEP, ANXA1, ANXA3, ASAP2, ASPM, AURKA, AXL, AZGP1, BCAT1, BIRC2, BIRC5, BUB1, CAB39, CALML5, CAP1, CAPN2, CARD10,
CAV1, CAV2, CAVIN1, CCDC86, CCN1, CCN2, CCNA2, CCNB1, CCNB2, CCND1, CD14, CD53, CDA, CDC20, CDC42EP3, CDCA3, CDCA8, CDKN3, CDR2L, CENPE, CENPF, CHRDL1, CLIC1, CLIC3, CLIC5,
COCH, COL4A5, COL4A6, COTL1, CSRP1, DDX10, DEPDC1, DES, DKK1, DLC1, DLGAP5, DLK1, DUSP3, DUSP7, DVL1, EBNA1BP2, ELOVL1, EMP3, EPB41L2, EPHA2, EPS8L2, F3, FERMT2, FGF13, FLNA,
FLNC, FNBP1, FOSL1, FSTL1, FXYD5, GAL, GAS2L1, GLIPR1, GPM6B, GPR171, GPRC5B, GPSM2, GRB14, GRIA2, GTSE1, HACD1, HIGD1A, HMG20B, HMMR, HMOX2, HSP90AB1, HSPB8, ID1, ILK, INHBB,
IRAK1, IRS1, ITGA3, ITGA5, ITGA6, ITGB4, JADE2, JCHAIN, JMJD6, JPT1, KIF14, KIF20A, KIF23, KIF5B, KLK10, KPNA2, KRT14, KRT17, KRT5, LAMA3, LAMC2, LAMP1, LARS2, LEFTY1, LIMS1,
LOXL2, LPL, LRRC59, MAGEA6, MALL, MAP7D1, MAPKAPK2, MARK4, MFSD12, MGLL, MICAL2, MICALL1, MMP7, MMP9, MRPL2, MSN, MT1E, MT1F, MT1G, MT1H, MT1HL1, MT1M, MT1X, MT2A, MTIF2,
MXRA7, MYBL1, MYH9, MYL9, MYO5A, NDC80, NELL2, NES, NMU, NNMT, NOP16, NT5E, NXF3, OLFM4, OSBPL3, OXTR, P3H2, PAK4, PBK, PDGFC, PDLIM7, PHLDA1, PIEZO1, PLK1, PLK2,
PODXL, POLR3E, POLR3G, PRKAR2A, PRKCA, PSMA7, PSMD9, PSRC1, PTTG1IP, REXO2, RGS10, RHOC, RHOF, RND3, RRS1, S100A10, S100A12, S100A2, SACM1L, SATB2, SCUBE2, SDC2, SDC3, SEC14L1, SEC62,
SERPINA1, SERPINA5, SERPINB5, SFRP1, SLC26A2, SLC39A6, SLC39A8, SLC9D1, SLPI, SMTN, SPAG5, ST6GAL1, STK10, STK17A, TACC3, TARP, TAX1BP3, TBC1D1, TFF1, TGFB1, TGFB1I1, TIMM13, TIMP1, TLE1, TMEM158,
TNC, TNFRSF12A, TNNT1, TPBG, TPM1, TPM4, TRIM14, TRPS1, TUBA4A, UBE2S, USP13, VAMP8, WDR1, WNT5B, WWC1, WWC2, ZNF185, ZYX

Down-regulated or lower (247):
PCLAF, MX1, CHAC1, TOMM70, GSTA1, NID2, PGM1, CASP2, RNMT, CES1, TMEM176A, ATP9A, UBE2A, IDH2, MCM2, MBP, PLCXD1, GLUL, CCNB1IP1, USP1, HES1, GPNMB, THBS2, ADM, PTP4A3,
KDM5D, FOXG1, ALDH3A1, CENPU, MCM5, MAPK1, SHMT2, RPS4Y1, SCD, IFI6, KRT13, MDK, FCGRT, YPEL5, BEX4, TYMS, FOXJ3, SLC16A4, CYP1B1, THAP12, AR, DCN, LAMP2, SMPDL3A, CCNE2,
PIR, DDT, SRP54, FADS1, P4HA1, TMED10, MAGED1, COL1A2, DCAF16, CXCL10, HMGB2, RANBP1, BANF1, FRY, MSH6, MCM6, NQO1, CDCA4, HK2, AKR1B10, SMAD1, PLIN2, PSAP, HOXA5, TESC,
TSPAN8, FGG, ECM2, NFKBIA, CDC45, TMEM176B, MOAP1, DDIT3, CHEK2, ALDH6A1, MTHFD2, OSER1, CYP4F3, ARHGAP26, CYB5A, ALDOC, RAD9A, ECHDC2, RUFY3, PDGFRL, ANG, IL1R1, SELENOP, PFKM, IGFBP2,
ALDH1A1, TMEM135, HLA-DQA1, CFH, HILPDA, NISCH, ASPH, EAPP, NOTCH3, TOPBP1, WSB1, SPINK1, PFDN5, CPD, SLC17A3, UCP2, CFB, IGFBP5, FIS1, IFI44L, RBBP4, MXRA5, AHCY, BHLHE41, HLA-F,
GPX2, KCNE4, TMPO, DDR2, ZBTB35, RRM2, DUSP6, EIF3L, TCEAL9, HLA-B, MLLT11, MCM3, PHGDH, ASPN, LUM, EED, BNIP3L, PMM1, EIF1AY, PSPH, NOP53, LTBP3, PCSK5, DTL, PLTP,
CTSK, AP3M2, NUSAP1, DEPP1, PCNA, STAT1, TMEM97, MORC4, IFI44, SLC25A6, CD99, IFIT1, PGD, PGK1, TMEM38B, ATAD2, HBP1, UBR7, HSPA6, TFDP2, CSTA, CDT1, ATP6V1E1, CRIP1, CDC6,
GCLC, IDH1, AKR7A3, IRF9, HERPUD1, TOR1AIP1, TSC22D3, GNPDA1, BNIP3, PPP1R3C, TOP2A, IFITM1, ATP1B1, KCNJ2, MYH10, GOLGA7, EPHX1, PDE4DIP, AKR7A2, MCM4, HADH, HSPA1A, TBC1D15, GINS1, DNAJB9,
RFC4, KLHL24, UBE2C, COL5A2, INSIG1, IFNGR1, HMOX1, MXI1, VCAM1, TCIM, CRYL1, HELLS, SLC38A6, AHR, SLC2A3, ERGIC3, LRRC17, DDIT4, ZSCAN18, C1S, SSPN, AKR1C1, RAD51AP1, RNF128, ALDH2,
FEN1, BET1, SOD2, ENO2, ALDH1L1, WEE1, TSPAN6, C3, DHX40, SST, COL3A1, LMBRD1, TM7SF2, RFC2, CDK1, FMO5, AKR1C3, COL6A3, CDK2, ZWINT, AKR1C2, DNAJB1
